# Lipoic acid_H4

Organism: Homo sapiens
Source: Harmonizome dataset Tahoe Therapeutics Tahoe 100M Perturbation Atlas
Set type: drug perturbation
Association: gene-drug perturbation associations by differential expression of gene following drug perturbation
Measurement: gene expression by RNA-seq

Lipoic acid perturbation in H4 cell line (Tahoe Therapeutics)

Increased expression (100):
IGFBP3, HSPA5, HSP90B1, AKAP12, LDHA, PLOD2, COL6A3, ASPH, LOX, SERPINE1, PDLIM5, GOLGB1, CALD1, DOCK5, NALF1, PTPRD, NAV3, GBE1, GNB1, SEL1L, TNS3, ARHGAP22, COL5A1, LAMC1, ITGB3BP,
COL12A1, FER, STC1, TGFBI, IGF2, NRXN3, MAGI2, P4HB, EEF2, KPNA4, VEGFA, IQCJ-SCHIP1, TAOK1, NAP1L4, MYLK, CLIC4, PCNX4, HSP90AB1, GNG12, NFE2L1, EGFR, DCBLD2, ZNF804A, MAGT1, CD44,
SIPA1L1, RASA2, CEP95, SETX, ADGRB3, CALN1, NABP1, SUPT3H, LOXL2, ITGA2, EIF4G1, SEC61A1, SAMD4A, SLC14A1, DNAJC3, TENM1, HMGA2, STXBP1, CASK, EGR1, CDC50A, ZC3H12B, GPATCH2L, HERC4, ARIH1,
P4HA2, CHRM3, PITPNC1, OLA1, EDIL3, ANKRD11, PTPN14, SRGAP1, MAGED1, PRPSAP1, ARF1, BRIP1, SHISA5, AGO3, SEM1, KAT6B, PCLO, PICALM, GOSR2, GFPT1, PLAGL1, MICAL2, HNRNPA1, CFAP44, MARCHF1

Decreased expression (100):
- ZC3HAV1 (zinc finger CCCH-type containing, antiviral 1)
- GRB10 (growth factor receptor bound protein 10)
- NLGN1 (neuroligin 1)
- RUNX1 (RUNX family transcription factor 1)
- B2M (beta-2-microglobulin)
- PDE4D (phosphodiesterase 4D)
- TRIO (trio Rho guanine nucleotide exchange factor)
- NAMPT (nicotinamide phosphoribosyltransferase)
- TMSB10 (thymosin beta 10)
- MKI67 (marker of proliferation Ki-67)
- TOP2A (DNA topoisomerase II alpha)
- CENPF (centromere protein F)
- NIPBL (NIPBL cohesin loading factor)
- P4HA1 (prolyl 4-hydroxylase subunit alpha 1)
- SYT1 (synaptotagmin 1)
- HNRNPA2B1 (heterogeneous nuclear ribonucleoprotein A2/B1)
- KCNQ5 (potassium voltage-gated channel subfamily Q member 5)
- DGKD (diacylglycerol kinase delta)
- SMC4 (structural maintenance of chromosomes 4)
- DIAPH3 (diaphanous related formin 3)
- SBF2 (SET binding factor 2)
- LYPD6B (LY6/PLAUR domain containing 6B)
- PDE10A (phosphodiesterase 10A)
- PTK2 (protein tyrosine kinase 2)
- SEMA5A (semaphorin 5A)
- TAS2R14 (taste 2 receptor member 14)
- CNOT2 (CCR4-NOT transcription complex subunit 2)
- PARP14 (poly(ADP-ribose) polymerase family member 14)
- PTPRG (protein tyrosine phosphatase receptor type G)
- SPAG9 (sperm associated antigen 9)
- BIRC6 (baculoviral IAP repeat containing 6)
- TXNRD1 (thioredoxin reductase 1)
- JARID2 (jumonji and AT-rich interaction domain containing 2)
- AOPEP (aminopeptidase O (putative))
- GPC6 (glypican 6)
- USP34 (ubiquitin specific peptidase 34)
- PTMA (prothymosin alpha)
- NEDD4 (NEDD4 E3 ubiquitin protein ligase)
- ASPM (assembly factor for spindle microtubules)
- KIF4A (kinesin family member 4A)
- ESYT2 (extended synaptotagmin 2)
- ADAMTS6 (ADAM metallopeptidase with thrombospondin type 1 motif 6)
- CHD6 (chromodomain helicase DNA binding protein 6)
- MT2A (metallothionein 2A)
- IFIH1 (interferon induced with helicase C domain 1)
- SEPTIN7 (septin 7)
- ALCAM (activated leukocyte cell adhesion molecule)
- SLC6A6 (solute carrier family 6 member 6)
- DDX17 (DEAD-box helicase 17)
- PRKCE (protein kinase C epsilon)
- LCORL (ligand dependent nuclear receptor corepressor like)
- SNX13 (sorting nexin 13)
- TENT5A (terminal nucleotidyltransferase 5A)
- USP3 (ubiquitin specific peptidase 3)
- ANKIB1 (ankyrin repeat and IBR domain containing 1)
- NAV2 (neuron navigator 2)
- MAML3 (mastermind like transcriptional coactivator 3)
- ROBO2 (roundabout guidance receptor 2)
- LRBA (LPS responsive beige-like anchor protein)
- MBNL1 (muscleblind like splicing regulator 1)
- RABGAP1L (RAB GTPase activating protein 1 like)
- JMJD1C (jumonji domain containing 1C)
- ATP13A3 (ATPase 13A3)
- BACE2 (beta-secretase 2)
- CEP128 (centrosomal protein 128)
- POM121 (POM121 transmembrane nucleoporin)
- ITGB1 (integrin subunit beta 1)
- WWOX (WW domain containing oxidoreductase)
- GLCCI1 (glucocorticoid induced 1)
- HP1BP3 (heterochromatin protein 1 binding protein 3)
- MCL1 (MCL1 apoptosis regulator, BCL2 family member)
- AUTS2 (activator of transcription and developmental regulator AUTS2)
- CENPE (centromere protein E)
- ATXN1 (ataxin 1)
- KCNMA1 (potassium calcium-activated channel subfamily M alpha 1)
- MAD1L1 (mitotic arrest deficient 1 like 1)
- NUCKS1 (nuclear casein kinase and cyclin dependent kinase substrate 1)
- ANLN (anillin, actin binding protein)
- RPLP1 (ribosomal protein lateral stalk subunit P1)
- ANO6 (anoctamin 6)
- KCTD16 (potassium channel tetramerization domain containing 16)
- SRSF11 (serine and arginine rich splicing factor 11)
- FAF1 (Fas associated factor 1)
- SEL1L3 (SEL1L family member 3)
- HS6ST3 (heparan sulfate 6-O-sulfotransferase 3)
- PSMD14 (proteasome 26S subunit, non-ATPase 14)
- AFF4 (ALF transcription elongation factor 4)
- VIM (vimentin)
- TCF12 (transcription factor 12)
- GARS1 (glycyl-tRNA synthetase 1)
- THOC2 (THO complex subunit 2)
- AGAP1 (ArfGAP with GTPase domain, ankyrin repeat and PH domain 1)
- SLC7A11 (solute carrier family 7 member 11)
- CDKAL1 (CDKAL1 threonylcarbamoyladenosine tRNA methylthiotransferase)
- HNRNPH1 (heterogeneous nuclear ribonucleoprotein H1)
- GRAMD1B (GRAM domain containing 1B)
- MGAT5 (alpha-1,6-mannosylglycoprotein 6-beta-N-acetylglucosaminyltransferase)
- NDRG1 (N-myc downstream regulated 1)
- RAB3GAP1 (RAB3 GTPase activating protein catalytic subunit 1)
- CSNK1A1 (casein kinase 1 alpha 1)
